# CPC006 PC3 24H-r406-10.0

Organism: Homo sapiens
Source: Enrichr library LINCS L1000 Chem Pert
Set type: genes differentially expressed after treatment with a drug or compound
Resource: https://clue.io/

Up-regulated or higher (118):
- AAK1 (AP2 associated kinase 1)
- ABCC8 (ATP binding cassette subfamily C member 8)
- ACO2 (aconitase 2)
- ADAP1 (ArfGAP with dual PH domains 1)
- ADRA1A (adrenoceptor alpha 1A)
- AK2 (adenylate kinase 2)
- AKAP13 (A-kinase anchoring protein 13)
- AKR7A3 (aldo-keto reductase family 7 member A3)
- ALX3 (ALX homeobox 3)
- AMACR (alpha-methylacyl-CoA racemase)
- AMDHD2 (amidohydrolase domain containing 2)
- ANAPC5 (anaphase promoting complex subunit 5)
- ANK1 (ankyrin 1)
- APOBR (apolipoprotein B receptor)
- ARF4 (ARF GTPase 4)
- ARF6 (ARF GTPase 6)
- ARHGEF12 (Rho guanine nucleotide exchange factor 12)
- ARID4B (AT-rich interaction domain 4B)
- ASCL3 (achaete-scute family bHLH transcription factor 3)
- ASMT (acetylserotonin O-methyltransferase)
- ATF2 (activating transcription factor 2)
- AURKA (aurora kinase A)
- B4GALT1 (beta-1,4-galactosyltransferase 1)
- BBIP1 (BBSome interacting protein 1)
- BCL2L13 (BCL2 like 13)
- BCL7C (BAF chromatin remodeling complex subunit BCL7C)
- BHLHE40 (basic helix-loop-helix family member e40)
- BLCAP (BLCAP apoptosis inducing factor)
- BLK (BLK proto-oncogene, Src family tyrosine kinase)
- BMAL1 (basic helix-loop-helix ARNT like 1)
- BNC2 (basonuclin zinc finger protein 2)
- BRAP (BRCA1 associated protein)
- BRD3OS (BRD3 opposite strand)
- CA4 (carbonic anhydrase 4)
- CALD1 (caldesmon 1)
- CASKIN2 (CASK interacting protein 2)
- CASP10 (caspase 10)
- CCDC144A (coiled-coil domain containing 144A)
- CCNA2 (cyclin A2)
- CCND2 (cyclin D2)
- CD164 (CD164 molecule)
- CD47 (CD47 molecule)
- CDC40 (cell division cycle 40)
- CEBPD (CCAAT enhancer binding protein delta)
- CFI (complement factor I)
- CLCNKB (chloride voltage-gated channel Kb)
- CLN3 (CLN3 lysosomal/endosomal transmembrane protein, battenin)
- CLN5 (CLN5 lysosomal BMP synthase)
- COL6A1 (collagen type VI alpha 1 chain)
- COMMD4 (COMM domain containing 4)
- COPS8 (COP9 signalosome subunit 8)
- COX7A2 (cytochrome c oxidase subunit 7A2)
- CSF2 (colony stimulating factor 2)
- CTNNAL1 (catenin alpha like 1)
- CYP2A7P1 (cytochrome P450 family 2 subfamily A member 7 pseudogene 1)
- DCUN1D4 (defective in cullin neddylation 1 domain containing 4)
- DECR2 (2,4-dienoyl-CoA reductase 2)
- DEFB1 (defensin beta 1)
- DIRAS3 (DIRAS family GTPase 3)
- DMPK (DM1 protein kinase)
- DNAJA2 (DnaJ heat shock protein family (Hsp40) member A2)
- DPT (dermatopontin)
- DUSP22 (dual specificity phosphatase 22)
- EBP (EBP cholestenol delta-isomerase)
- EFCAB11 (EF-hand calcium binding domain 11)
- EI24 (EI24 autophagy associated transmembrane protein)
- EIF1AX (eukaryotic translation initiation factor 1A X-linked)
- EPAS1 (endothelial PAS domain protein 1)
- EPHA3 (EPH receptor A3)
- EPN1 (epsin 1)
- EYA2 (EYA transcriptional coactivator and phosphatase 2)
- FBXO11 (F-box protein 11)
- FUBP1 (far upstream element binding protein 1)
- GABBR2 (gamma-aminobutyric acid type B receptor subunit 2)
- GAP43 (growth associated protein 43)
- GAPDH (glyceraldehyde-3-phosphate dehydrogenase)
- GFPT1 (glutamine--fructose-6-phosphate transaminase 1)
- GPR161 (G protein-coupled receptor 161)
- GRIN1 (glutamate ionotropic receptor NMDA type subunit 1)
- HDAC6 (histone deacetylase 6)
- HFE (homeostatic iron regulator)
- HNRNPL (heterogeneous nuclear ribonucleoprotein L)
- IDE (insulin degrading enzyme)
- IGF1R (insulin like growth factor 1 receptor)
- IL16 (interleukin 16)
- JAG2 (jagged canonical Notch ligand 2)
- KDSR (3-ketodihydrosphingosine reductase)
- KLF9 (KLF transcription factor 9)
- LINC00472 (long independently transcribed non-coding RNA 472)
- LSM14A (LSM14A mRNA processing body assembly factor)
- MARS1 (methionyl-tRNA synthetase 1)
- NOS3 (nitric oxide synthase 3)
- NPRL3 (NPR3 like, GATOR1 complex subunit)
- NVL (nuclear VCP like)
- ODR4 (odr-4 GPCR localization factor homolog)
- OPHN1 (oligophrenin 1)
- P4HA2 (prolyl 4-hydroxylase subunit alpha 2)
- PAF1 (PAF1 component of Paf1/RNA polymerase II complex)
- PLCB3 (phospholipase C beta 3)
- PNP (purine nucleoside phosphorylase)
- PRAF2 (PRA1 domain family member 2)
- RAD50 (RAD50 double strand break repair protein)
- RANBP9 (RAN binding protein 9)
- RELB (RELB proto-oncogene, NF-kB subunit)
- RETREG2 (reticulophagy regulator family member 2)
- RSU1 (Ras suppressor protein 1)
- S100A13 (S100 calcium binding protein A13)
- SEC61A2 (SEC61 translocon subunit alpha 2)
- SLC25A46 (solute carrier family 25 member 46)
- SMAD3 (SMAD family member 3)
- SMARCA4 (SWI/SNF related BAF chromatin remodeling complex subunit ATPase 4)
- SNTB2 (syntrophin beta 2)
- SPAG7 (sperm associated antigen 7)
- TAF1A (TATA-box binding protein associated factor, RNA polymerase I subunit A)
- TIPARP (TCDD inducible poly(ADP-ribose) polymerase)
- TP53 (tumor protein p53)
- TRAPPC6A (trafficking protein particle complex subunit 6A)
- USP14 (ubiquitin specific peptidase 14)

Down-regulated or lower (53):
ACAA2, ADAM17, AKT1, ALAD, ANXA11, ASS1, ATP5PD, ATP6V1E1, AZGP1P1, B4GALT7, BCKDHB, CCDC15, CDKN2D, CEP131, CEP72, CEP85, CHD7, COA1, COPZ1, CPOX, DMP1, FGFR4, FYN, GNAT1, GPR176,
GTSE1, GUCY1A2, HACL2, HTR2C, HTR3A, HTR5A, IL6ST, KCNQ2, MSH6, MTCL1, NENF, NUMA1, P4HTM, PDK3, PIP4K2C, PLSCR2, PLXNC1, PODNL1, PPP1R7, PPP6R1, PRDM2, PTK2B, PTPN21, RNMT, SLC37A4,
SLC5A6, TRAM2, TRIM2
